# nalbuphine-5820

Organism: Homo sapiens
Source: Harmonizome dataset CMAP Signatures of Differentially Expressed Genes for Small Molecules
Set type: small molecule perturbation
Association: gene-small molecule associations by differential expression of gene following small molecule perturbation
Measurement: gene expression by microarray

Increased expression (99):
LYPD3 LRRC37A3 TSKU SEL1L SCNN1A PTCRA DPF3 MTAP PEX6 SLC67A1 FRMD4B TNS1 STATH GSTM1 HROB CHEK2 ZNF573 MX1 PRKAR2B USF2 INPP5J EPOR IPO8 HMGA1 KRT6B
AGMAT FEZ1 LOC647070 RNF146 WWOX KCNJ15 SLC20A2 TLE3 ELMO2 DNMT3B FBN2 ZNF440 CEACAM7 PPP5C ZER1 KAZN FZR1 SOS2 PTGES PPARA SLC25A37 TAGLN3 DDX6 TPST2 TBL2
FLT3LG IGHD DESI2 PKD1 ART1 RPL10 KCTD13 CATSPERZ TMCC1 OVGP1 CYTH1 HLA-DMA GGA2 SGSM3 CD101 PIP5K1A VGF ITGAL MED28 COX4I1 CALHM2 TINAGL1 STX7 PRF1 RAD23B
PRAMEF11 EHD1 ARID1A SMIM8 TBCD PEX10 NPTXR PTGER3 ULBP1 PEX16 CST4 APOLD1 FBXW10B IGFBP5 RALGAPA1 ZNF592 FNDC3A TMEFF1 CYB561 FAM224A SSH3 ZNF337 CA5B PCDHGB5

Decreased expression (99):
ACVR2B, ADAM15, AKR1B1, ALS2CL, ARHGEF10L, ARL14, ATP8B2, BAP1, BCKDHA, BMP15, C6orf47, CALCOCO1, CDH7, CDK5RAP2, CDKL3, CHML, CHST10, CIAO3, CLN3, COG4, COMMD9, COQ6, CPEB1, CWC25, DENND2B,
DFFB, DGCR11, DHX38, DOCK1, DYNC1I1, EDEM2, EGF, ELOVL4, FBXW4, FKBPL, GAMT, GATB, GNL2, HYI, ITM2C, JAM3, JCAD, KCNN4, KDM5C, LHPP, LOC100286895, LONRF3, LRRC42, MAGEF1, MAP3K2,
MATCAP2, MED9, METRN, MPP1, MPST, NECAP2, OARD1, PADI1, PHGDH, PISD, PLEKHA6, PLEKHO2, PLSCR4, POGLUT2, POMT1, PROSER1, PSMB10, PTGER2, RIN1, RNF25, RPL23AP32, RUSC2, SETBP1, SH3TC2, SIX1,
SLC25A10, SLC29A2, SLC9A1, SMYD3, SPAG4, STAG3L4, STEAP4, TAF15, TCTN1, TMEM242, TMEM51, TNFSF12, TRABD, TRAIP, TRIM21, TRMU, TRPM4, TRPV1, YEATS2, YJU2, ZBTB48, ZKSCAN3, ZNF205, ZNF34
